Organism: Homo sapiens
Source: Harmonizome dataset Tahoe Therapeutics Tahoe 100M Perturbation Atlas
Set type: drug perturbation
Association: gene-drug perturbation associations by differential expression of gene following drug perturbation
Measurement: gene expression by RNA-seq

Increased expression (100):
PSD3, CD44, FTH1, NFAT5, DST, IMMP2L, MT2A, TP63, ENO1, BCAR3, EIF2AK2, CADM2, NPAS2, PDE10A, STAT1, SEMA3A, BIRC3, DPYD, SDCCAG8, HDAC9, ZDHHC14, RUNX1, TSC22D1, PLEKHA4, APP,
RAB27B, RAD51B, WWTR1, SMURF2, RASSF8, RNF213, MACF1, CFAP299, SP100, RIGI, PODXL, TXNIP, CSMD3, PRELID2, VIM, RPL26, PTPRF, NT5E, GBE1, HSP90AA1, TMSB4X, JUN, SMYD3, DPYSL2, ECE1,
ITGB1, KCNMA1, RPS12, EHBP1, TRIM56, ANGPTL4, UBE2E3, PARP14, AHNAK2, HLA-B, B2M, LPP, RPL36, PTPN12, NFKBIA, MT1E, CDK6, ARHGAP5, PLSCR1, ANXA2, HIVEP3, TBC1D5, TPRG1, PMEPA1, RPL37A,
SRRM2, BICD1, PRKCE, CFLAR, RPS3, RAPH1, PLK2, VMP1, TNS3, RACK1, AGAP1, RPL12, PLIN2, KRT18, PARP9, ESYT2, RAD50, DOCK1, ADAR, CHD9, GNGT1, ITGB3BP, OAS3, IFI6, MOK

Decreased expression (100):
- GAPDH (glyceraldehyde-3-phosphate dehydrogenase)
- HSPA5 (heat shock protein family A (Hsp70) member 5)
- HSP90B1 (heat shock protein 90 beta family member 1)
- PTMA (prothymosin alpha)
- SCD (stearoyl-CoA desaturase)
- ERO1A (endoplasmic reticulum oxidoreductase 1 alpha)
- SPAG9 (sperm associated antigen 9)
- CENPF (centromere protein F)
- POTEF (POTE ankyrin domain family member F)
- TMSB10 (thymosin beta 10)
- NPM1 (nucleophosmin 1)
- KTN1 (kinectin 1)
- USP34 (ubiquitin specific peptidase 34)
- KMT2E (lysine methyltransferase 2E (inactive))
- MAP1LC3B (microtubule associated protein 1 light chain 3 beta)
- MKI67 (marker of proliferation Ki-67)
- HNRNPA2B1 (heterogeneous nuclear ribonucleoprotein A2/B1)
- NAMPT (nicotinamide phosphoribosyltransferase)
- TXNRD1 (thioredoxin reductase 1)
- PUM2 (pumilio RNA binding family member 2)
- CNOT1 (CCR4-NOT transcription complex subunit 1)
- PPP2R2A (protein phosphatase 2 regulatory subunit Balpha)
- TM4SF1 (transmembrane 4 L six family member 1)
- ZNF207 (zinc finger protein 207)
- BRD2 (bromodomain containing 2)
- LRPPRC (leucine rich pentatricopeptide repeat containing)
- CKAP5 (cytoskeleton associated protein 5)
- RAB7A (RAB7A, member RAS oncogene family)
- SLC4A7 (solute carrier family 4 member 7)
- TOP2A (DNA topoisomerase II alpha)
- AFF4 (ALF transcription elongation factor 4)
- CLTC (clathrin heavy chain)
- ADAM17 (ADAM metallopeptidase domain 17)
- ZFP36L1 (ZFP36 like 1 zinc finger CCCH-type)
- JMJD1C (jumonji domain containing 1C)
- EGR1 (early growth response 1)
- MIS18BP1 (MIS18 binding protein 1)
- RAPGEF6 (Rap guanine nucleotide exchange factor 6)
- NUP58 (nucleoporin 58)
- RBM39 (RNA binding motif protein 39)
- SFPQ (splicing factor proline and glutamine rich)
- ACTG1 (actin gamma 1)
- RYBP (RING1 and YY1 binding protein)
- XPO1 (exportin 1)
- PIK3C2A (phosphatidylinositol-4-phosphate 3-kinase catalytic subunit type 2 alpha)
- GAN (gigaxonin)
- NUFIP2 (nuclear FMR1 interacting protein 2)
- GLS2 (glutaminase 2)
- LOC112694756 (uncharaterized LOC112694756)
- PANK3 (pantothenate kinase 3)
- FTL (ferritin light chain)
- POLR2A (RNA polymerase II subunit A)
- ZNF217 (zinc finger protein 217)
- HSPA9 (heat shock protein family A (Hsp70) member 9)
- TPX2 (TPX2 microtubule nucleation factor)
- MARK3 (microtubule affinity regulating kinase 3)
- RCOR1 (REST corepressor 1)
- EIF1 (eukaryotic translation initiation factor 1)
- WDR45B (WD repeat domain 45B)
- PAPOLA (poly(A) polymerase alpha)
- GARS1 (glycyl-tRNA synthetase 1)
- STRN3 (striatin 3)
- ECT2 (epithelial cell transforming 2)
- CTNNA1 (catenin alpha 1)
- ARL6IP1 (ARL6 interacting reticulophagy regulator 1)
- MORF4L2 (mortality factor 4 like 2)
- COG5 (component of oligomeric golgi complex 5)
- DYNC1H1 (dynein cytoplasmic 1 heavy chain 1)
- SMG1 (SMG1 nonsense mediated mRNA decay associated PI3K related kinase)
- ANLN (anillin, actin binding protein)
- RAB3GAP1 (RAB3 GTPase activating protein catalytic subunit 1)
- CKAP2 (cytoskeleton associated protein 2)
- UBR5 (ubiquitin protein ligase E3 component n-recognin 5)
- PSMD14 (proteasome 26S subunit, non-ATPase 14)
- RPL3 (ribosomal protein L3)
- CDC73 (cell division cycle 73)
- BRWD1 (bromodomain and WD repeat domain containing 1)
- MAP3K2 (mitogen-activated protein kinase kinase kinase 2)
- KIF1B (kinesin family member 1B)
- PYGB (glycogen phosphorylase B)
- TOP1 (DNA topoisomerase I)
- UAP1 (UDP-N-acetylglucosamine pyrophosphorylase 1)
- SMC4 (structural maintenance of chromosomes 4)
- PSME4 (proteasome activator subunit 4)
- FNIP1 (folliculin interacting protein 1)
- HNRNPK (heterogeneous nuclear ribonucleoprotein K)
- PHLDA1 (pleckstrin homology like domain family A member 1)
- ANKHD1 (ankyrin repeat and KH domain containing 1)
- ANXA1 (annexin A1)
- HIVEP1 (HIVEP zinc finger 1)
- CNBP (CCHC-type zinc finger nucleic acid binding protein)
- ASPM (assembly factor for spindle microtubules)
- CNOT4 (CCR4-NOT transcription complex subunit 4)
- WASF2 (WASP family member 2)
- FNBP1 (formin binding protein 1)
- AP3B1 (adaptor related protein complex 3 subunit beta 1)
- PKM (pyruvate kinase M1/2)
- SPTAN1 (spectrin alpha, non-erythrocytic 1)
- SLC38A2 (solute carrier family 38 member 2)
- QKI (QKI, KH domain containing RNA binding)

Gene set: Tofacitinib (citrate)_MIA PaCa-2
Tofacitinib (citrate) perturbation in MIA PaCa-2 cell line (Tahoe Therapeutics)
